AA-43-BW50_10uM
Homo sapiens, Harmonizome dataset NIBR DRUG-seq U2OS MoA Box Gene Expression Profiles

Dose=10uM, Celecoxib, Cyclooxygenase-2 Inhibitors;Angiogenesis Inhibitors targeting PTGS2, SC5D, CASP3 (Novartis, 2662)

Link: https://pubchem.ncbi.nlm.nih.gov/compound/2662
Set type: drug perturbation
Association: gene-drug perturbation associations by differential expression of gene following drug perturbation
Measurement: gene expression by RNA-seq

Increased expression (32):
- RPS15 (ribosomal protein S15)
- ATP6V0B (ATPase H+ transporting V0 subunit b)
- RPS9 (ribosomal protein S9)
- CST3 (cystatin C)
- SSR4 (signal sequence receptor subunit 4)
- RPS10 (ribosomal protein S10)
- COX8A (cytochrome c oxidase subunit 8A)
- TIMP1 (TIMP metallopeptidase inhibitor 1)
- RPLP1 (ribosomal protein lateral stalk subunit P1)
- RPL18A (ribosomal protein L18a)
- C12orf57 (chromosome 12 open reading frame 57)
- C19orf33 (chromosome 19 open reading frame 33)
- RPLP2 (ribosomal protein lateral stalk subunit P2)
- MFAP2 (microfibril associated protein 2)
- RNF220 (ring finger protein 220)
- KISS1 (KiSS-1 metastasis suppressor)
- FAU (FAU ubiquitin like and ribosomal protein S30 fusion)
- HDAC5 (histone deacetylase 5)
- RPS29 (ribosomal protein S29)
- RPS5 (ribosomal protein S5)
- RPS21 (ribosomal protein S21)
- FAM50A (family with sequence similarity 50 member A)
- GUK1 (guanylate kinase 1)
- RPL28 (ribosomal protein L28)
- RNF181 (ring finger protein 181)
- ID3 (inhibitor of DNA binding 3)
- FES (FES proto-oncogene, tyrosine kinase)
- RPL37A (ribosomal protein L37a)
- COX5B (cytochrome c oxidase subunit 5B)
- APRT (adenine phosphoribosyltransferase)
- OBSL1 (obscurin like cytoskeletal adaptor 1)
- ERGIC3 (ERGIC and golgi 3)

Decreased expression (64):
- EIF5 (eukaryotic translation initiation factor 5)
- ASB1 (ankyrin repeat and SOCS box containing 1)
- ATP6V1E1 (ATPase H+ transporting V1 subunit E1)
- MAX (MYC associated transcriptional regulator X)
- SLC35B1 (solute carrier family 35 member B1)
- COTL1 (coactosin like F-actin binding protein 1)
- SUGP2 (SURP and G-patch domain containing 2)
- SNX5 (sorting nexin 5)
- S100A10 (S100 calcium binding protein A10)
- UBE2Q1 (ubiquitin conjugating enzyme E2 Q1)
- ANXA11 (annexin A11)
- DENND5A (DENN domain containing 5A)
- PPME1 (protein phosphatase methylesterase 1)
- UTP6 (UTP6 small subunit processome component)
- HERC2 (HECT and RLD domain containing E3 ubiquitin protein ligase 2)
- AMMECR1L (AMMECR1 like)
- UBAP1 (ubiquitin associated protein 1)
- GOLGA7 (golgin A7)
- NAA60 (N-alpha-acetyltransferase 60, NatF catalytic subunit)
- EIF3I (eukaryotic translation initiation factor 3 subunit I)
- GADD45A (growth arrest and DNA damage inducible alpha)
- AP4M1 (adaptor related protein complex 4 subunit mu 1)
- GNL3 (G protein nucleolar 3)
- PLEK2 (pleckstrin 2)
- MRPL58 (mitochondrial ribosomal protein L58)
- TFDP1 (transcription factor Dp-1)
- GOLT1B (golgi transport 1B)
- PRAME (PRAME nuclear receptor transcriptional regulator)
- NAA40 (N-alpha-acetyltransferase 40, NatD catalytic subunit)
- USP7 (ubiquitin specific peptidase 7)
- ALKBH3 (alkB homolog 3, alpha-ketoglutarate dependent dioxygenase)
- PTMA (prothymosin alpha)
- MTHFD2 (methylenetetrahydrofolate dehydrogenase (NADP+ dependent) 2, methenyltetrahydrofolate cyclohydrolase)
- SRXN1 (sulfiredoxin 1)
- TPM1 (tropomyosin 1)
- ELAC2 (elaC ribonuclease Z 2)
- MED29 (mediator complex subunit 29)
- LEPROTL1 (leptin receptor overlapping transcript like 1)
- HNRNPAB (heterogeneous nuclear ribonucleoprotein A/B)
- NCOR1 (nuclear receptor corepressor 1)
- HBEGF (heparin binding EGF like growth factor)
- GNPAT (glyceronephosphate O-acyltransferase)
- PRELID1 (PRELI domain containing 1)
- ATF6 (activating transcription factor 6)
- VRK3 (VRK serine/threonine kinase 3)
- DYNC1I2 (dynein cytoplasmic 1 intermediate chain 2)
- KDELR3 (KDEL endoplasmic reticulum protein retention receptor 3)
- ZNF384 (zinc finger protein 384)
- MARCKSL1 (MARCKS like 1)
- NISCH (nischarin)
- BROX (BRO1 domain and CAAX motif containing)
- CIAO2A (cytosolic iron-sulfur assembly component 2A)
- MRFAP1 (Morf4 family associated protein 1)
- ACTG1 (actin gamma 1)
- FAM156B (family with sequence similarity 156 member B)
- NFATC2IP (nuclear factor of activated T cells 2 interacting protein)
- PDCL (phosducin like)
- TNFAIP8L2-SCNM1 (TNFAIP8L2-SCNM1 readthrough)
- SLC5A6 (solute carrier family 5 member 6)
- MIOS (meiosis regulator for oocyte development)
- NKIRAS2 (NFKB inhibitor interacting Ras like 2)
- MRPS6 (mitochondrial ribosomal protein S6)
- MAPK14 (mitogen-activated protein kinase 14)
- TCTA (T cell leukemia translocation altered)
